# PA-75-VL17_10uM (part 2 of 2)

Organism: Homo sapiens
Source: Harmonizome dataset NIBR DRUG-seq U2OS MoA Box Gene Expression Profiles
Set type: drug perturbation
Association: gene-drug perturbation associations by differential expression of gene following drug perturbation
Measurement: gene expression by RNA-seq

Dose=10uM (Novartis)

Decreased expression, continued:
WIPF2, SRP68, JRK, POLR2F, ERC2, PPIA, RPS7, MAGEA12, RAB43, BCL2L2-PABPN1, INPP5K, EDN2, INTS9, RPS25, TBL3, POTEF, BBC3, ANKRD40, ALKBH4, APP, NOP16, TP53RK, COX7B, PSMB8, HAPLN1,
PLAC9, SNRPD3, XPO5, CSTF3, RAD9A, YIF1B, PSRC1, SSNA1, EFTUD2, NAT14, IL17RA, UBE2L6, TM9SF4, LMNB1, MTHFD2L, COL5A1, CHST12, PCGF2, TBC1D2, TRIB3, CYCS, HOOK3, IPO7, CCN2, DGCR6L,
PRDX4, HDHD5, PRKD2, ASF1B, DYNLT1, CASP3, PHLDA3, UBE2D4, FOXO6, SCD, HDGF, SEPTIN8, MAP3K12, CSNK2B, MFGE8, DGCR2, RAB13, HSPA8, WSB2, TNFRSF1A, GTF3C1, CARD10, POMGNT2, ARHGAP10, SPATS2,
TUBA1B, SYNGR3, FZD9, TNPO2, SF1, LRTOMT, CHD8, HSPA4, PINX1, PRELID3B, CPTP, FNTA, ASPHD2, PYCR3, MRPL4, VPS35L, POLD2, LRRFIP2, EEPD1, CLCN7, ACOT2, PIGW, BRD7, GTF3A, RDH11,
RBMS2, ACTN4, RPL29, TRIM3, WDR5, PHB2, USP9X, NT5C3B, ANXA6, PRPF40A, UBAC2, BFAR, IFFO2, HMGXB4, AUP1, NOMO1, RPAP1, STX4, CUL4A, KLHDC8B, MAST2, PDAP1, RABEP2, SNX21, PPP1R18,
PTPRN, TNRC18, SLC1A4, DCAF13, CUTA, TMEM167A, RNASEK, BCAR1, DKK3, DAAM2, ENSA, VPS18, ZER1, PRAF2, ADI1, PPP1R35, SNX17, PHF23, AP5B1, GJD3, DTNBP1, MOGAT1, HOMER3, HLA-A, MCM5,
NLE1, OSBP, PLCG1, RPUSD1, BRK1, ATP6V1H, BCAS4, TELO2, RUFY1, ABCF2, SENP3, SH3GLB2, ARHGDIA, NRIP3, TBC1D10A, RABL6, RPS29, TNFAIP1, MED28, UROS, POLL, USP14, AP3S2, AP3M1, SLC25A3,
YWHAH, SOX12, OCEL1, CKB, OSER1, BUD31, GOLT1A, ALDH1B1, CC2D1A, PLP2, GDI1, CDKN2C, VDAC2, PPM1M, ALOX5, TMEM37, SH3BP1, INPP5J, PLEKHG2, FRMD6, TERF2, PRC1, GNA11, CTNNBIP1, GLO1,
TMEM115, CWC15, COX4I1, MGAT5B, TAPBP, WDR45B, PTGES3L-AARSD1, MOB3A, DBNL, MBOAT2, ADGRB2, SLC52A2, RPL12, HUWE1, WBP1L, TIMM10, CLIC3, PHETA2, PARP1, MRC2, DUSP8, TMEM230, FXR2, UBE2F, LOXL2,
UGP2, CENPV, CHMP4B, CACNA1A, MAP3K6, ATMIN, MAP3K11, PAGE2B, PYCR1, NR1H2, GPT2, EPHX1, ATG2A, CARD19, ALDH18A1, GATB, GANAB, LRRN1, ACTR2, EVA1A, DCP1B, RIPK1, NABP2, SAMD4B, AKIRIN1,
TP53, RECQL5, TTC17, SET, ATP5MF, B9D2, TLN2, GNPAT, ASRGL1, TBC1D9B, CYB5R3, COL18A1, REPS1, FKBPL, DHRS4L2, ADORA1, ARHGAP1, PISD, TRAPPC12, CDC16, NISCH, UBL5, ABTB1, ATP13A2, BID,
FOXS1, RRP36, KLC4, PRPF8, HCFC1, ISY1-RAB43, PIGQ, MAN2B1, GAK, LMO4, HP1BP3, EXOSC7, SLC6A9, CDC42EP2, IGBP1, PWWP3A, SLC67A1, ACOT4, EARS2, MMAB, WBP2, TRADD, ZC3H11A, CLN6, TENT5B,
CD82, VIM, TLE5, RPL39L, TRAPPC1, CEBPG, SNAP47, TNRC6B, RGS12, TRNP1, ISCU, SERPING1, TBC1D13, EHD1, TBC1D20, NLRX1, TMEM63B, FSD1, CLSPN, LRRC47, DNAJA1, NOL6, NCDN, PCNX3, KIF20A,
GDI2, CCDC127, MANEAL, ASCC2, FEM1C, TLCD3A, SPHK1, IFT27, MMP24, SRSF6, MTURN, TSEN15, BCL2L1, CELF1, PEX39, ATP5MC1, SH3PXD2A, SLC25A19, GTF3C4, KDELR3, FTO, RPN1, VPS37C, ZCCHC3, CEP131,
NEK6, SMIM10L1, SLC19A1, HPCAL1, AGTRAP, BNIP3L, DPH5, SDC2, LGALS3, OCIAD1, RPL31, INTS5, RTL10, RPL35A, DNAJC4, TAF11, COPG1, UQCC2, MIDN, ARHGEF19, HSDL1, SMIM7, ALG1, TBC1D7, ARFGAP3,
CHD1L, ARHGEF18, ZMAT5, FURIN, MIER2, PRR13, CCDC85B, PER1, ADIPOR1, FANCE, SEMA4C, FAAP100, CGB8, PPIL2, CHCHD2, PLOD3, DCBLD1, BLCAP, C5orf46, RBM4, BCAT1, DR1, GKN1, ACLY, KRT7,
NCSTN, CHID1, N4BP1, FAM162A, ALDH9A1, FXR1, SYAP1, PYM1, SAFB, ANP32E, TRPV4, NCF2, CDYL, JADE1, CASTOR1, TEX10, COX20, ELAC2, SLC29A2, GNPTAB, SCAP, UBFD1, NDUFB1, VPS45, DCP1A,
GNAI2, PHF13, SERPINE1, ATXN2L, SAA2, MAP1B, TUBA1A, PREX1, C19orf25, PSMA5, TKFC, PCNX4, MRPS16, PRKAR2A, PRKAB1, SLC35C1, RNASE3, XPNPEP1, FAM91A1, AHNAK2, SERGEF, C6orf15, CKS1B, XPC, GET4,
MAP3K13, XPO1, FDFT1, BMP1, STK16, UQCRB, CHST3, PSMC2, AIMP2, MAFG, ORMDL2, MAGEA8, HSD11B1L, CIAPIN1, VARS2, UBTF, NCOR1, ADCY8, VPS33B, ENO2, GUSB, SURF2, MAP2K2, CIZ1, UQCRFS1,
MPP2, SORBS3, PACSIN3, SEMA7A, MLLT6, KCTD10, MEN1, CLTC, KLK6, UBE2I, CTSZ, ABT1, LIMK1, MRPS10, EIF3J, NACA, GPR162, ARPC3, OPTN, COPA, RRP9, POLD4, TOP1MT, FGF1, MTHFD1L,
MRRF, EIF5AL1, SLC22A17, IQSEC2, SPTB, ZFYVE27, RMDN1, DLL3, MGAT5, IRF2BP2, EPHB6, SLC25A37, FKBP14, KLHDC2, ERI3, RNASE7, MCRIP1, PLD3, C1orf50, PSPC1, TCP11L1, GHITM, MFSD12, DERPC, RGS10,
CYTH1, LRSAM1, GPX3, MIURF, SH3BP5, AHNAK, MACROD1, GSK3A, SCLY, C1QTNF12, CDA, GUCD1, ARLN, TEDC2, PPIC, POLR2B, MCUR1, FAAP24, TCF15, ATG3, DCAF5, TMEM39B, GRK3, ABL2, CASKIN2,
PIKFYVE, EME1, POFUT2, CADM3, TTC31, ZCCHC10, SBF1, CLIC4, ELOVL5, POMGNT1, TIMM17B, RPL41, NOLC1, PLPP4, RELA, KRT10, GDF11, SRPK1, STIM1, SLC12A9, ELOF1, GGH, MPRIP, SSR1, SAP18,
ERGIC3, FLYWCH1, ADCK2, TIMM29, RASL10B, PLEKHA8, ZDHHC2, GLS2, MSX1, CLTB, TBC1D16, ZBTB5, AFG3L2, CREB3L1, PRR14, ZNF688, CDC42SE1, PLEKHM2, CTBP2, ZNF410, TWNK, MROH6, ALDOC, ABI2, PDLIM4,
RMDN3, ADNP, NBEAL2, SCARB2, CDC25C, ALKBH2, MTCH2, IFRD2, RPL35, ADAMTS12, SDHB, SMAGP, CAPN15, DYNC1LI2, DIDO1, NFKBIL1, WIZ, RFC4, MYL6, RRAD, ITGB3BP, AFMID, CAPN5, HDDC3, SMPD4,
SLC7A6, ABHD15, C12orf43, STOML1, FAM234A, ZNF740, LRFN4, SIKE1, UQCC3, DNAAF5, DALRD3, NOA1, ATP5MC2, HOMER2, NREP, SLC25A6, PDE4A, MRFAP1L1, TROAP, PDLIM2, DXO, RAI14, TOX4, PDIA3, RPS21,
VPS26B, CPNE2, TARS2, ARPC5L, DYNC1I2, POLR1A, FBXO33, NDUFS5, RABIF, TLN1, MXD3, AAGAB, RTKN, HIRA, NSMF, PRR5L, OTULIN, AQR, NUDT15, ACTG1, TMEM45A, S100A4, WDR13, PPAN-P2RY11, PGF,
MAST3, HEXD, PABPC1L, PSMD11, CERS4, KIF5B, TPST2, DNMBP, ACTR5, SKI, ENO3, IFI6, TGIF1, PTS, EIF3H, WDR74, CISD2, TMED2, APH1B, NEIL2, NQO2, SLC20A2, RTF1, DYNLRB1, TUBGCP3,
CLSTN3, BIN3, STX16, MYO1E, PSMB5, GSTO2, HDAC8, GPAA1, SARS2, UBXN2A, FARSB, NFIB, EPHB4, RHOC, FOXP4, TSLIG1, RAB11FIP5, TBC1D22A, FAM174C, PARK7, PPP1R12C, SPEG, IFNGR2, USP5, CZIB,
NFATC2IP, OSBPL2, SERTAD3, NCOA3, CDK9, PRMT5, ARMC10, CXXC5, NCKIPSD, NUP93, B4GALNT4, DEDD, GINS4, HDGFL3, NCK2, NT5C, SLC35E1, NR1D1, EPN2, GAA, MRPL14, ADAM19, EML3, PIF1, TBC1D17,
MAD1L1, DYNC1H1, ZNF76, SRP54, CYB5B, TRAPPC6A, PSMG4, TMEM184B, DNAL4, PIAS1, TIMM10B, SPRYD4, OXA1L, RSPRY1, FAM53C, PARVA, LAMP2, UCK1, IWS1, WASHC2A, GTPBP1, METAP1, HAUS4, PPA1, ATF3,
ORAI2, SCX, BCCIP, SYDE1, PPIB, MAP2K3, GLB1, SNTA1, SEC14L2, ETHE1, ANKHD1-EIF4EBP3, SEPTIN5, DUSP9, NDUFA9, GART, ANAPC7, TNFAIP8L2-SCNM1, NDFIP1, TIMELESS, DNAJA2, AMMECR1L, PPID, MRNIP, ID1, FGD1,
SNRPE, GMPR2, LPCAT4, NNMT, YPEL5, NMT1, SALL2, HSPA9, RAVER1, TTC38, HDDC2, BRD3, COA5, ARRB1, FAM171A1, DTX3, MAGEA6, COLEC12, METTL23, POMT1, KRT15, POLR2J, LTBP4, UHMK1, ATG4D,
EIF4H, ZNF74, MAP2K7, WBP1, OXSR1, SLC7A11, DOK4, LZTS3, ZNF3, NXN, PARP12, DEGS1, SPINDOC, VMP1, ARPC2, CEP89, CES2, WDR33, SMURF2, SFTPA2, TRNAU1AP, SEPHS2, CDK11B, MTERF4, PPP6R3,
TTYH1, SUPT20H, PABPN1, FAM120B, PCK2, IDH1, WRAP53, ZDHHC18, WASHC1, FAM120AOS, DCTN3, CYTL1, TATDN2, DTNB, HNRNPM, EFNA4, CORT, ST6GALNAC6, SLC35B1, ARHGEF26, SERBP1, CKAP4, GGA2, SRSF5, RFK,
ING4, KIF4A, ARHGEF39, IFI30, PWWP2B, ARGLU1, GPR176, MRAS, CHEK1, ATP6V0B, PCDHGA1, SRPRA, PGP, POLR3C, FXYD6-FXYD2, ATP6V0E1, ABHD11, TEAD2, SFXN5, OLA1, PDF, HAGH, VAMP3, MOGS, RARA,
CCNE1, ATP5PO, MPC1, SPECC1, NDC80, ACOT8, MAF, CS, TSKU, UNC93B1, SLC10A3, PALM, PTDSS2, DPP3, MED27, NTAN1, NAIF1, CSDE1, BMP4, NEURL1B, TRIAP1, SLC50A1, FKBP10, AMPH, SMU1,
PDCD5, CYB5R1, RGS3, TSC22D1, TSLIG3C, EXT1, EXO5, PCNX1, MTOR, MRPL9, TK2, NUDCD3, S100A3, ERP29, DPM2, NIP7, IFI27L2, TGM1, SLC31A1, SLC25A22, MCRS1, ZMIZ2, CNNM3, CERK, C6orf136,
GPAT4, IKBKB, CRTC3, GGA1, RELL2, SEMA3F, KIF2C, TUBGCP4, PMPCB, F2R, NSDHL, CSTF2, MAP2K5, KRT34, SETD5, KBTBD2, ANO2, RAB11FIP3, TXNRD2, FAM111A, TXNDC11, FOXK1, IPO5, ERCC3, DDX6,
TMEM59, EMC7, UROD, RASSF1, CCNJL, PLXNB2, EEF1B2, ZFPM1, AKT2, INO80B, TTF2, WNK1, ZNF664, DENR, VRK3, TAOK2, UNC13B, GFER, PPP1R7, BORCS5, SNX7, NSUN4, DNAJC30, NAA50, SEC23B,
DCUN1D2, NOP10, CRYBG2, ENTR1, RUSC2, MED12, CYB561D2, LDB2, LBX2, PKNOX1, CIAO2B, UNKL, INTS14, SLC9A1, WDR24, CCNO, ZDHHC16, HLA-B, GORASP2, LACTB, TRIM41, MIGA2, RBM5, ZNF346, SAMD1,
SPRYD3, MRPS7, ZNF853, SLC39A14, SNU13, THTPA, SH2B2, CCDC134, HERPUD2, HS1BP3, NPIPB5, PREB, ATAT1, SNRNP27, BMPR2, TMEM138, UTP4, GTF3C2, RFLNB, TGFB1, KCTD20, LPGAT1, ADGRB1, SNW1, GLI4,
CUL7, LAMC2, NUCB2, WDR41, KCTD2, RARRES2, RABGGTA, CNOT3, CASP4, RRP7A, PPT2, ARL17B, CHMP1B, PTMS, LRIG3, RPL6, SMDT1, AVPI1, KLHDC10, DNM1L, KCNC4, DDX5, MSL1, AMZ2, PDGFC,
EIF1B, SYNGR1, GXYLT2, ILF2, KCNAB2, GOLGA2, HDAC2, MGRN1, TINF2, STMN1, ZNF7, COPB1, MBTPS1, EEF1D, UCKL1, COPRS, HEMK1, ASAH1, TIAM2, RNPS1, TSPAN6, VEZF1, PHF10, MRPL11, CNOT10,
CBFB, PPFIA1, URI1, HPS1, DUSP11, TMEM126A, RNASE12, PTPRM, TNS1, TIMM23, TBC1D22B, ARL4C, DYNLL2, SLC8B1, WRNIP1, TBC1D24, YAP1, MYO19, CDK13, SH3RF3, FKBP1C, PPM1G, NOP53, NOL4L, MSH2,
MIF4GD, ROCK2, CHCHD5, STX18, C19orf53, TCHP, TRA2A, TPM3, PLGRKT, LRRC23, MPND, ZNF48, GSDME, TIMM13, DYNLT3, TP53INP2, RABL2A, NAA60, CDK5RAP2, PSMC3IP, ILRUN, CSNK1G2, BCL7B, ZFP64, KHK,
PWP2, RNF31, EGFLAM, MARK3, STAG2, EIF2AK2, PRKAR1B, NRSN2, STRA6, ATG10, AGAP3, SMYD2, ACTN1, SLC38A2, RPSA, GRID1, NKIRAS2, CLIC1, ELMO2, PPP2R5C, CDH4, ARF6, PPM1J, ERLEC1, CCNB1,
PLEKHG4, ENG, BCL2L13, MRM1, MMP24OS, VASN, SLC1A5, IL18, PITPNB, PNMA1, MTFR2, FAM50A, UBE2K, UBOX5, SNRNP40, ANAPC15, GNS, SPACA9, IER5L, EIF4EBP2, NBR1, PTCD3, SERPINA1, GALE, PSMB9,
DHRS7, PHRF1, YIPF6, ZKSCAN2, UBE2D2, HNRNPAB, ZNF512, PSMD7, DENND1A, EFR3A, HR, LGMN, ABHD14A, PDE2A, KDM5A, RELL1, HACD1, TIMP3, CAMTA1, ATG7, ELFN1, ZNF316, C8orf88, PMVK, NOL3,
TCF19, NGDN, PGAM4, MAN1C1, S100A13, CHST14, USP32, HBEGF, EDEM1, UBE2C, PEX26, YPEL3, GM2A, EFHD2, L1CAM, SUGP1, SLAIN2, ZC3H14, RFT1, FARP1, GNAQ, PSEN1, FCF1, ZNF496, USP19,
TUT1, ATP5MG, XBP1, RAB26, TPRN, CMSS1, ZC3HC1, FBH1, COPS7B, GOLGB1, HIKESHI, RPRD1B, UBE2J1, NDE1, CEP104, ARL16, NSD1, HCFC1R1, ZNF599, OSGIN1, MARCKSL1, TMC6, TTC23, DGCR8, ADCY6,
PRXL2C, SEC16A, LSG1, MARCO, DPYSL5, SOX9, ARAP1, CDKN1C, CAMK2G, CEP164, ARL4D, BET1L, YTHDC1, ORC5, SPATA2L, SMG9, COX7C, TIMCC, SYCE1L, IARS2, LAMA1, ZBTB48, RASSF4, MRPL19, RBBP5,
ZNF394, RNFT2, CDAN1, FUNDC2, MCCC2, CPSF7, REEP6, ASS1, TRAPPC9, HYAL3, TLK2, IFT57, APPBP2, DHX8, SYMPK, C11orf68, NSUN2, GINM1, LY6K, CBFA2T2, PLAU, RAB7B, MTMR3, RPL27, LRRC59,
QDPR, LIN7B, ARHGAP35, STK11IP, EHMT2, TLCD1, RPLP0, IL11, ZNF827, RAB11A, HMGCR, BRD8, MICALL1, CIC, NRF1, PPCDC, AACS, KIFC2, LSMEM2, LAS1L, MRPL37, SEH1L, SCPEP1, PKN2, SHCBP1,
SYNGR2, GBA2, NDUFS6, SLC27A4, MRPL44, USP28, METTL2A, ZFHX3, MORN2, ARHGEF7, GSTT2, DPH2, SRXN1, PICK1, AJUBA, BNIP1, NRAS, EWSR1, PRR5, GLRX3, USP11, WDR3, IDS, CDCA7L, CCNB1IP1,
BTRC, CLDND2, ELOC, RIOX2, KPNA4, C1QTNF2, CASC3, FRMD5, RTN3, PELO, OPA3, EIF3B, SFI1, PIP4K2B, LAMTOR1, INKA2, SMAP1, DLG5, CDH24, CBX8, SIL1, PPARA, ITGA7, SDHC, DDX27,
UTP20, DNAAF2, COG8, PITRM1, MCRIP2, FXN, USP7, VPS8, PKN3, TOR3A, SP100, BRIX1, SGF29, TMEM147, TMEM161A, SLC25A13, TSC1, ATXN7L3B, GCAT, SELENON, FBXW7, UBE2E1, BCL2L12, SLC71A2, CXXC1,
SLC25A32, PMPCA, UTP14A, TGOLN2, KCNIP3, POLE3, AP5S1, NUDT18, COA7, PDCD7, BTG2, SERPINB1, CMC1, RRM1, NECTIN4, IGFBP7, SYPL1, CDKAL1, CBY1, HAUS8, MED13, XPO7, GRSF1, ANKS6, TBC1D31,
PHETA1, GEMIN4, ABI3, COG1, RGMB, SIRPA, ZNF747, HYAL2, PPP2R1B, SART3, AOX1, IQCC, SLC39A9, TSC2, EMID1, SEPTIN3, IFT122, AIG1, SENP5, PDZD11, FSCN1, NOB1, IMMP2L, SEMA4B, PANK4,
GGA3, MAT2A, RBM17, NCBP1, SUOX, PPP1R37, NSF, MORC2, IFT20, SMPD1, LETMD1, ARFGEF2, KLHL7, SRRM2, PLXNA3, FASTKD5, ZNF791, RPL14, TOP3A, EVI5L, ASAP1, TMEM245, SLC35B4, UPF3A, THEM4,
DENND4B, OPLAH, TPRG1L, CLDND1, COBL, PLCB2, METTL21A, C11orf71, PTPRA, IFT46, NUP214, PARVG, DHODH, ETNK2, C19orf12, TRIR, AFDN, PRRT3, MSRB2, SGPL1, C2orf68, KISS1, RANBP9, URB1, NUDT4,
TEAD1, RARS2, PAPOLA, QSER1, EPB41L4B, AXIN1, ZC3H3, ACACA, PSMA1, GADD45GIP1, NCAPD2, PCOLCE, ZNF579, ARL2BP, YWHAG, TMEM38A, ACAA1, YAF2, CCND3, RAB8A, EPS15L1, PRPF4, PRXL2B, B4GALT2, PLAGL2,
GHDC, TAFA5, C2orf42, EEF2KMT, SERINC2, UNG, RGPD1, EML4, IL27RA, ATP5MGL, ZNF395, EFCAB14, ALDH4A1, BTN3A3, SP8, MLH1, NBEAL1, SNX22, FAHD1, AP1M1, AFTPH, IQGAP3, SON, KIAA0232, PPP1R14B,
HENMT1, SLC37A4, CIAO3, DDX42, AP3D1, B4GALNT1, ALDH1L1, ZHX3, ISOC2, EEFSEC, KDM4B, TPM4, C14orf119, MGLL, UFC1, CGGBP1, WDTC1, SQSTM1, SLC7A6OS, THUMPD3, HOXC6, AP2A2, OLFM1, LLPH, LSM4,
SBNO2, XAGE5, SH3D19, SCYL3, CDK5, ZNF205, ACOT13, SELENOF, KPNA1, GRB10, DEPDC1, TOR2A, DMWD, ARPC1B, C8orf58, CLTCL1, DHX34, HMGCS1, DDX55, SIAH2, EDC3, BAG3, SMC4, COX15, QTRT1,
MAX, RFX2, EPB41L1, COQ8A, TTC39C, ZKSCAN1, MAB21L4, C1orf159, BLM, GALNS, JMJD4, CSTF2T, TSLIG2, LARGE1, TCTN3, IPO11, ARF5, PLEKHM1, ZNF106, SEC61B, ISG20, ARPC5, DESI2, TRIP10, RANBP1,
TMEM268, MAPKAPK2, RAP1B, SYT17, SSR2, MRPS18A, SUGCT, HNRNPR, HEG1, PRADC1, USP21, TSPAN10, SEC31A, HSD17B14, AARD, HSD17B11, HAUS5, ATP5F1A, GTPBP3, MCC, SRR, ST3GAL4, ZNF480, USP47, ATPAF1,
CEP55, CTSH, DERL1, BROX, ZNF213, MAPK12, GEMIN2, MZF1, ELAVL1, SNAPC5, CA12, PARL, HMGXB3, TGFBRAP1, DHRS7B, RBMXL1, CCDC50, PHLDB2, ZNF335, CLEC11A, MAP3K3, PLAC8, TICRR, CDK4, TMEM41A,
FAM47E-STBD1, CFLAR, TMEM107, MDM4, MAGEA4, NSD3, CCDC47, CHORDC1, SCMH1, ZNF384, ATP11A, NEDD4L, SUN1, CDC42BPB, SSH1, RABL3, SPATA24, CREBBP, PMEPA1, MYO5B, FAF1, RPIA, ATF7IP, NFRKB, HRCT1,
ARCN1, MYO1D, PANX2, ADAM9, TMED3, GCDH, FBXO2, SAV1, CLNS1A, TMEM74B, QRICH1, HOXC10, TRIP6, CNN3, PPM1B, TMEM14C, POU2F1, JPH4, PEX19, TMEM94, SPDL1, RHOA, TPM1, DST, TMEM186,
PLRG1, IVNS1ABP, ZNF584, MLLT1, GSTZ1, SELENOH, COQ10A, NFASC, TMEM250, DNLZ, BCL11A, TOLLIP, RAB27A, ACTR8, ZNF689, CACFD1, L3MBTL2, SLC39A4, SERTAD2, CDC42EP1, CLEC16A, DHRS13, TRPM4, COA8, PFKFB4,
UQCRHL, SP3, ZFYVE21, HSH2D, CBL, TPMT, HSCB, NFKB1, HERC2, ARVCF, TRIM8, SELENOW, TRIM56, MAP7D1, PEX11A, ANXA8L1, ZRANB2, NDUFA7, HGSNAT, LINS1, ITGB4, RAD51D, GGCX, DAB2, TTLL3,
PTPRJ, SCAF8, PSMB7, PSKH1, MAGEC1, IMP4, LPIN2, RFX4, C21orf58, WNT11, ALPK2, C1orf35, GABARAPL1, CHCHD3, TRIP12, ATG13, MRPL50, KIF3B, UBA2, LYPD6, LIMS2, BEX4, ZNF528, WWOX, TRMT6,
PDGFA, ALG12, CENPT, MAD2L1BP, INTS10, RHOG, DUSP18, B4GALT5, ASIC1, ZDHHC5, ORC4, NBPF1, SIK3, DNAJC7, SMIM26, DOLPP1, PPARD, MSRA, LMBR1L, AIF1L, LRFN3, SLC61A1, CC2D1B, NOVA2, EDIL3,
HNRNPUL2, ST6GALNAC4, PPFIBP1, MEF2D, WDR62, TLE2, TRIM65, PLEKHF1, CELSR3, TMEM25, AP3B1, LTO1, GFOD2, CASK, TUG1, C8orf82, PLIN3, GNB1, STX8, IKBKE, ZNF789, HOXC11, PRELID3A, RELT, PDSS1,
INPP4A, ARFGEF1, EIF2S2, LAYN, TRAP1, UBALD1, PTPN9, MED21, GALT, PLPBP, PRELID1, TRIM35, TP53BP1, PFDN4, CREBZF, CCDC74B, NUMB, GPRC5C, BABAM1, DGAT2, GOLM1, ADAT1, FANCD2, CXorf38, DLK2,
SYS1, ENDOG, ZBTB22, WNT5B, CMAS, GRPEL1, OTUD3, TFDP2, ELOA, COMMD2, TPR, SLC12A4, FLRT2, C1orf174, CLPB, NIFK, ADCK5, ALPP, KLC3, NPW, CALM3, MON1A, SEZ6L2, MAGOHB, ACP6,
CNNM4, PITX2, AIFM1, ALKBH3, MAEA, LETM1, MPHOSPH6, ZBED4, TRAF3IP2, NXPE3, RAB3B, GLMP, LSM6, STAB1, PLCE1, INTS7
